CPC005 A375 6H-bibu 1361 dihydrochloride-10.0
Homo sapiens, Enrichr library LINCS L1000 Chem Pert

Set type: genes differentially expressed after treatment with a drug or compound
Resource: https://clue.io/

Up-regulated or higher (92):
- EIF3M (eukaryotic translation initiation factor 3 subunit M)
- GAPDH (glyceraldehyde-3-phosphate dehydrogenase)
- ERLIN1 (ER lipid raft associated 1)
- IGFBP1 (insulin like growth factor binding protein 1)
- C5 (complement C5)
- CR2 (complement C3d receptor 2)
- RPL5 (ribosomal protein L5)
- NOTCH1 (notch receptor 1)
- AMT (aminomethyltransferase)
- ANKMY1 (ankyrin repeat and MYND domain containing 1)
- DCAF10 (DDB1 and CUL4 associated factor 10)
- AMZ2 (archaelysin family metallopeptidase 2)
- THAP11 (THAP domain containing 11)
- CD6 (CD6 molecule)
- IFT122 (intraflagellar transport 122)
- PPARG (peroxisome proliferator activated receptor gamma)
- SLC27A3 (solute carrier family 27 member 3)
- CA12 (carbonic anhydrase 12)
- ABAT (4-aminobutyrate aminotransferase)
- ELAVL1 (ELAV like RNA binding protein 1)
- AK2 (adenylate kinase 2)
- CBLL1 (Cbl proto-oncogene like 1)
- NR2E3 (nuclear receptor subfamily 2 group E member 3)
- BATF (basic leucine zipper ATF-like transcription factor)
- CCL25 (C-C motif chemokine ligand 25)
- ATP6V0A1 (ATPase H+ transporting V0 subunit a1)
- CDC20 (cell division cycle 20)
- BTF3P11 (basic transcription factor 3 pseudogene 11)
- TNPO2 (transportin 2)
- EP400 (E1A binding protein p400)
- FZD9 (frizzled class receptor 9)
- DSG2 (desmoglein 2)
- RTN3 (reticulon 3)
- CDC14B (cell division cycle 14B)
- ANKRA2 (ankyrin repeat family A member 2)
- SNCA (synuclein alpha)
- CCNG2 (cyclin G2)
- MAP7 (microtubule associated protein 7)
- MVB12B (multivesicular body subunit 12B)
- DENR (density regulated re-initiation and release factor)
- HBS1L (HBS1 like translational GTPase)
- DCAF11 (DDB1 and CUL4 associated factor 11)
- ATP6V0E1 (ATPase H+ transporting V0 subunit e1)
- FAM53B (family with sequence similarity 53 member B)
- MNAT1 (MNAT1 component of CDK activating kinase)
- ADH5 (alcohol dehydrogenase 5 (class III), chi polypeptide)
- CEP76 (centrosomal protein 76)
- DLGAP4 (DLG associated protein 4)
- CDK4 (cyclin dependent kinase 4)
- PTK2B (protein tyrosine kinase 2 beta)
- ZCCHC24 (zinc finger CCHC-type containing 24)
- CLPX (caseinolytic mitochondrial matrix peptidase chaperone subunit X)
- ALDOB (aldolase, fructose-bisphosphate B)
- CEND1 (cell cycle exit and neuronal differentiation 1)
- PVR (PVR cell adhesion molecule)
- RELB (RELB proto-oncogene, NF-kB subunit)
- GRID2 (glutamate ionotropic receptor delta type subunit 2)
- HSD17B11 (hydroxysteroid 17-beta dehydrogenase 11)
- ATP13A1 (ATPase 13A1)
- DPT (dermatopontin)
- ABR (ABR activator of RhoGEF and GTPase)
- MEAK7 (MTOR associated protein MEAK7)
- NOS3 (nitric oxide synthase 3)
- IGHM (immunoglobulin heavy constant mu)
- JPT2 (Jupiter microtubule associated homolog 2)
- CBFA2T2 (CBFA2/RUNX1 partner transcriptional co-repressor 2)
- CIZ1 (CDKN1A interacting zinc finger protein 1)
- JUN (Jun proto-oncogene, AP-1 transcription factor subunit)
- IL17RC (interleukin 17 receptor C)
- QKI (QKI, KH domain containing RNA binding)
- CDH3 (cadherin 3)
- CLTA (clathrin light chain A)
- ANP32A (acidic nuclear phosphoprotein 32 family member A)
- CAPN9 (calpain 9)
- NOLC1 (nucleolar and coiled-body phosphoprotein 1)
- ASRGL1 (asparaginase and isoaspartyl peptidase 1)
- ITSN2 (intersectin 2)
- PLCE1 (phospholipase C epsilon 1)
- NAXD (NAD(P)HX dehydratase)
- CTF1 (cardiotrophin 1)
- CYP2E1 (cytochrome P450 family 2 subfamily E member 1)
- TBC1D1 (TBC1 domain family member 1)
- DECR2 (2,4-dienoyl-CoA reductase 2)
- ATP5PF (ATP synthase peripheral stalk subunit F6)
- CHRNA9 (cholinergic receptor nicotinic alpha 9 subunit)
- APOBEC3G (apolipoprotein B mRNA editing enzyme catalytic subunit 3G)
- ADCY2 (adenylate cyclase 2)
- CACYBP (calcyclin binding protein)
- JAG2 (jagged canonical Notch ligand 2)
- ARHGAP28 (Rho GTPase activating protein 28)
- DCTN5 (dynactin subunit 5)
- FBXO9 (F-box protein 9)

Down-regulated or lower (52):
- RAB11FIP2 (RAB11 family interacting protein 2)
- BAZ2A (bromodomain adjacent to zinc finger domain 2A)
- ENPP1 (ectonucleotide pyrophosphatase/phosphodiesterase 1)
- IDS (iduronate 2-sulfatase)
- GCAT (glycine C-acetyltransferase)
- NPAS2 (neuronal PAS domain protein 2)
- ZNF862 (zinc finger protein 862)
- APBB2 (amyloid beta precursor protein binding family B member 2)
- CDKN2D (cyclin dependent kinase inhibitor 2D)
- HDGFL3 (HDGF like 3)
- DAG1 (dystroglycan 1)
- DKFZP434A062 (uncharacterized LOC26102)
- APMAP (adipocyte plasma membrane associated protein)
- ADRB2 (adrenoceptor beta 2)
- TMEM230 (transmembrane protein 230)
- IRF1 (interferon regulatory factor 1)
- AMDHD2 (amidohydrolase domain containing 2)
- CAPN10 (calpain 10)
- AAK1 (AP2 associated kinase 1)
- DNTTIP2 (deoxynucleotidyltransferase terminal interacting protein 2)
- XBP1 (X-box binding protein 1)
- ZNF821 (zinc finger protein 821)
- FAM234B (family with sequence similarity 234 member B)
- ELL2 (elongation factor for RNA polymerase II 2)
- SYNRG (synergin gamma)
- CYP2C9 (cytochrome P450 family 2 subfamily C member 9)
- CDH17 (cadherin 17)
- NUP188 (nucleoporin 188)
- CSGALNACT2 (chondroitin sulfate N-acetylgalactosaminyltransferase 2)
- EIF2B3 (eukaryotic translation initiation factor 2B subunit gamma)
- CDC14B (cell division cycle 14B)
- HLA-DRA (major histocompatibility complex, class II, DR alpha)
- PPP1R7 (protein phosphatase 1 regulatory subunit 7)
- ZNF91 (zinc finger protein 91)
- APEH (acylaminoacyl-peptide hydrolase)
- APPBP2 (amyloid beta precursor protein binding protein 2)
- PRDM2 (PR/SET domain 2)
- RASA1 (RAS p21 protein activator 1)
- IREB2 (iron responsive element binding protein 2)
- AKT1 (AKT serine/threonine kinase 1)
- PLXNC1 (plexin C1)
- ITSN1 (intersectin 1)
- NFIB (nuclear factor I B)
- ARTN (artemin)
- ASF1A (anti-silencing function 1A histone chaperone)
- EIF4B (eukaryotic translation initiation factor 4B)
- ADGRB3 (adhesion G protein-coupled receptor B3)
- AOX1 (aldehyde oxidase 1)
- ASIC2 (acid sensing ion channel subunit 2)
- NUMA1 (nuclear mitotic apparatus protein 1)
- DSN1 (DSN1 component of MIS12 kinetochore complex)
- HGD (homogentisate 1,2-dioxygenase)
